# LJP005 SKBR3 24H-PLX-4720-10

Organism: Homo sapiens
Source: Enrichr library LINCS L1000 Chem Pert
Set type: genes differentially expressed after treatment with a drug or compound
Resource: https://clue.io/

Up-regulated or higher (39):
ABL1, ALDH3A1, APOD, ASNS, C1S, CHN2, CSTA, DDIT4, FAS, FXYD3, IFITM1, ITM2C, LMO4, LPAR1, LSM5, LY6E, ME2, MX1, NIBAN1, PAPSS1, PCNA, PHGDH, PLA2G2A, PLCB4, PLTP,
PSAT1, PTGDS, PTGES, PYCR1, RGS10, SCRG1, SFRP1, SPON2, STC2, SYNM, TLCD3A, TSPAN6, WNK1, XIST

Down-regulated or lower (23):
- ASCL1 (achaete-scute family bHLH transcription factor 1)
- CXCR4 (C-X-C motif chemokine receptor 4)
- DHCR24 (24-dehydrocholesterol reductase)
- DHRS2 (dehydrogenase/reductase 2)
- DKK3 (dickkopf Wnt signaling pathway inhibitor 3)
- HSPB1 (heat shock protein family B (small) member 1)
- IDI1 (isopentenyl-diphosphate delta isomerase 1)
- LAPTM5 (lysosomal protein transmembrane 5)
- NUAK1 (NUAK family kinase 1)
- PFKFB3 (6-phosphofructo-2-kinase/fructose-2,6-biphosphatase 3)
- PODXL (podocalyxin like)
- RPL27A (ribosomal protein L27a)
- RPL38 (ribosomal protein L38)
- RPS11 (ribosomal protein S11)
- S100A9 (S100 calcium binding protein A9)
- SCD (stearoyl-CoA desaturase)
- SPP1 (secreted phosphoprotein 1)
- TAGLN2 (transgelin 2)
- TBC1D9 (TBC1 domain family member 9)
- TFPI (tissue factor pathway inhibitor)
- THBS2 (thrombospondin 2)
- TOX3 (TOX high mobility group box family member 3)
- TUBB6 (tubulin beta 6 class V)
